Gene list: CPC015 MCF7 6H-le 135-10.0
Species: Homo sapiens
Database: Enrichr library LINCS L1000 Chem Pert
Set type: genes differentially expressed after treatment with a drug or compound
Resource: https://clue.io/

Up-regulated or higher (22):
PRKCI, ZXDB, TAF1A, NBR1, IFT122, ACO2, MTMR7, MEIS3P1, CPN2, CCL25, ITGB3, BATF, TNK2, MAP2K2, ADH5, CD44, FBXO9, NCR3, DSG2, ATP6V1E1, DLEC1, ACTG1

Down-regulated or lower (8):
- AGL (amylo-alpha-1,6-glucosidase and 4-alpha-glucanotransferase)
- AKR7A3 (aldo-keto reductase family 7 member A3)
- BBS4 (Bardet-Biedl syndrome 4)
- CEND1 (cell cycle exit and neuronal differentiation 1)
- DAXX (death domain associated protein)
- ELOC (elongin C)
- GORASP2 (golgi reassembly stacking protein 2)
- NMT1 (N-myristoyltransferase 1)
